TLR6
Homo sapiens, Harmonizome dataset LINCS L1000 CMAP CRISPR Knockout Consensus Signatures

toll-like receptor 6. The protein encoded by this gene is a member of the Toll-like receptor (TLR) family which plays a fundamental role in pathogen recognition and activation of innate immunity. TLRs are highly conserved from Drosophila to humans and share structural and functional similarities. They recognize pathogen-associated molecular patterns (PAMPs) that are expressed on infectious agents, and mediate the production of cytokines necessary for the development of effective immunity. The various TLRs exhibit different patterns of expression. This receptor functionally interacts with toll-like receptor 2 to mediate cellular response to bacterial lipoproteins. A Ser249Pro polymorphism in the extracellular domain of the encoded protein may be associated with an increased of asthma is some populations.[provided by RefSeq, Jan 2011] (NCBI Entrez Gene Database, 10333)

Link: https://ncbi.nlm.nih.gov/gene/10333
Set type: gene perturbation
Association: gene-gene associations by differential expression of gene A following perturbation of gene B
Measurement: gene expression by L1000 assay

Increased expression (250):
GAPDH, PCP4, SNX7, PRDX2, CDC42EP3, SLIT2, SMC1A, COL1A2, FBP1, XIC, NFATC3, DACH1, CDH3, AURKB, OLFM4, PRUNE2, MYH11, CREB1, KIF20A, NEFH, AGR2, NELL2, AUTS2, SLC6A8, RAPSN,
SEMA3C, DPYSL3, RAD23B, MMP3, COL4A6, ACTC1, RHOBTB3, ACP3, IMPA2, CHGB, GSTT1, SIRT3, TBL1X, GNA11, ACTG2, NES, ARG2, RXRA, DLGAP5, AKR7A2, PCSK1, SFTPB, MYLK, COL4A3, IL13RA2,
KIF18B, KIF15, STON1, CROCCP2, LYZ, FAM120A, MMP2, CPE, GLOD4, PRKDC, LPCAT1, SLC37A4, CERK, TRMT5, KANK2, DEGS1, HNRNPA3, NTS, NEAT1, PKIA, HMG20B, CTSZ, GTSE1, HNRNPH3, SRD5A1,
CCND1, KCNN2, SLC35E2B, TMX4, MN1, TIMM9, TARP, SMTN, GLB1L2, TMEM158, HNRNPM, A2M, KLK2, NCAM1, SLC25A6, MAGED1, CPVL, SMARCA4, ACO1, DGCR8, LTBP1, TIA1, PER3, BCHE, DLK1,
COL6A3, DDAH1, STEAP3, KIF14, PAFAH1B1, PTCH1, CIT, PTN, CAPZB, DES, EIF1AX, CHST2, ABCC10, LBR, NR2F1, DENND1B, FXYD6, DFFA, MMP1, VANGL1, PTGIS, POSTN, INSIG1, SRP9, FANCL,
MATN2, TENT4A, ALDH1A2, ITGA6, SRSF1, DBF4, HYOU1, CDC7, PLN, EFHD2, CCNF, SRSF6, SREBF1, NUCKS1, TCFL5, FUS, PSRC1, ETS1, AKR7A3, TRIP13, NACC2, HNRNPA0, CBR3, SMARCA1, OGN,
AP2M1, RNF130, SPRY2, PBX3, CEP15, DDR2, IFRD2, BGN, NBPF10, PLCB3, HMGB1, MAF, DCHS1, SQLE, S100P, KLK3, CTNNBIP1, PRPF8, FASN, TGOLN2, MICU2, FBXO11, ANP32E, ST18, PRKAR1A,
CA9, TBC1D16, PDLIM3, COPS7A, ZBED5, HMGB3, SCD, NDNF, PDZRN3, CHAC1, PCDH9, RBM38, CAD, ADGRF5, NADK, USP13, MEIS2, MGP, GGA1, IFT81, FBN2, LRRC47, PNMA8A, DHCR7, ANXA6,
INPP5A, CD9, ISOC1, PUF60, HMGN2, SOBP, EDNRA, RAD21, RRBP1, LIG1, SYNM, NDC80, GPI, MTMR11, SLC23A2, SUSD5, NVL, LAPTM4B, CALCA, LSS, CLGN, EML4, TCEAL2, FOXM1, SEC63,
APMAP, OBSL1, FBXO5, PGAP1, SCG5, ZFP36L1, RNPS1, CENPF, CKAP4, TFAP2A, TUBB4B, TERF1, SLC7A8, PRKCA, GNAS, ACACA, LMO3, PON3, C2CD5, ANP32B, SPC25, BCAP31, NAV2, GAL, USP48

Decreased expression (250):
IFI27, DEFB1, MX1, ATF3, IFI6, ISG20, C3, SCGB2A1, SLPI, CXCL8, GPRC5A, TNFSF10, MBD1, SCGB1D2, TRIM22, CFB, BAMBI, NAT1, IFIT1, IFIT3, ISG15, NT5E, ANXA1, AREG, HSPA1A,
SCGB2A2, CRYAB, MT1M, IFI44L, CRIP1, NNMT, SERPINA3, CLU, SGK1, MT1E, CSTA, PROM1, FABP5, SAT1, RCAN1, CDKN1A, COBL, IRF7, IL15, RAB11FIP1, KLK10, SLC1A1, EIF1AY, TM4SF1, MFAP5,
RND3, MT1X, PLSCR1, CA2, H1-2, ADAMTS1, HSPA2, UBE2L6, CA12, FOSB, CNOT4, HTATIP2, RTP4, ADIRF, KRT6A, BTG2, MT1G, KLF4, THBD, AGT, BIRC3, CXCL2, SLC39A14, GLRX, DAXX,
TNFRSF10B, IFIH1, MT1F, KRT23, SP100, DEPP1, IFI44, FOLR1, LY75, STK17A, DRC9, SERPINA5, NEU1, ANXA2P2, SERPINB1, MYO1C, WFDC2, KIAA0040, KRT6B, BBOX1, ABLIM1, BTG3, H2BC5, TMEM140, KRT19,
CLIC5, GSTP1, EMP1, RALB, PLAAT3, CASP2, LMCD1, CYB5A, IL6, UGT2B28, TNFAIP6, GADD45A, PPA1, MX2, SERPINA1, PSMB9, E2F2, TCIM, FGB, EMX2, CLDN10, GRB7, SWAP70, KDM5D, GPX1,
GLUL, LY86, LXN, ZMAT3, TACSTD2, ADM, PLAAT4, MT1HL1, EIF5A, RGS10, CAPG, PMAIP1, APOC1, HERC6, CASP7, CYBA, TARBP1, KLK6, TNFAIP3, SERPING1, S100A14, ELF3, SLC1A3, ABCA8, CMAHP,
DNAJB9, MVP, PLAUR, LAMP3, LIMS1, UPK1B, DDX3Y, GABRP, S100A9, DNAJB4, PIP4K2C, MT1H, CCL20, KLF6, RASGRP1, DUSP5, TIPARP, HLA-DOB, UCP2, RGS4, MAL, EFEMP1, UGCG, CXCL10, MRPL18,
STAT1, DEPTOR, GRAMD2B, KRT13, PRRG1, FHL2, APOC2, DNAJB1, PTK2, ALDH1A1, TRIP6, RSAD2, AQP3, MAP1LC3B, HOXB7, VTN, SP110, FABP4, IER5, SNX11, SERPINB2, AKR1C3, GTF2B, RAPGEF2, RIPK2,
PCLAF, SLC39A8, OAS3, RELB, OASL, C1S, TSPAN3, PSMB10, SATB2, SOX9, STC1, TXN, KRT5, RRAD, F3, CXCL14, TMEM59, OPTN, OAS2, KRT7, XAF1, LGALS9, PPP1R15A, ELP3, HERC5,
FSCN1, CLCA4, SCEL, KRT15, IRAG2, PALMD, KLK7, RPS27L, CDH6, GPER1, TRIM38, NAMPT, MUC16, ATP6V1H, HMOX1, MET, FOXD1, RHCG, IFI35, GAS1, IL1R1, HSPB1, NPY1R, LMO2, CLTB
